Set: CPC012 SKB 24H-BRD-K71935468-10.0
Species: Homo sapiens
Database: Enrichr library LINCS L1000 Chem Pert
Set type: genes differentially expressed after treatment with a drug or compound
Resource: https://clue.io/

Up-regulated or higher (86):
ABCA5, ABCA6, ACOT7, ACOX1, AGA, ALDH1L1, AP2B1, APMAP, APOE, APOOL, ARF6, ARID4B, ARIH1, ARMC6, ASB6, ASF1B, ATP2A3, ATRX, ATXN2L, AVIL, B4GALNT1, CCNI, CD58, CDC14A, CDC14B,
CDK13, CEP135, CHI3L1, CHKB, CLDND1, CLEC10A, CNOT1, CNPPD1, DCTN5, DICER1, DNAJC9, DNASE1L2, DPT, DSP, DTNA, DYRK2, EHD1, ELK4, ENPP1, EPRS1, ETF1, FAM149B1, FGFR2, FMO3, GALNT3,
GART, GGT1, GGTLC1, GOLGA3, GP9, GTPBP8, HAVCR1, HEXB, HLA-DRA, HNRNPH2, HSPH1, IGHM, IL16, KCND3, MELK, MYO1F, NOP14-AS1, NRIP1, PAFAH1B3, PHGDH, PRL, PTK2B, PTPRF, QPCTL, RAD50,
RHOV, STK10, TAF1A, TIMP3, TMEM230, TMEM50A, UBE3B, VAMP3, YJU2, ZNF586, ZNF813

Down-regulated or lower (33):
HNRNPA3, FTSJ1, ACADL, BRD3OS, AP3S2, CNOT8, IFT122, JUN, PLEKHH3, APIP, ACBD3, NRF1, ISL1, MAPKBP1, ERG28, ITPR1, BMP3, PPP1R7, ATXN7L1, NAV2, CNOT3, TM9SF1, IFI44L, CD55, ATP6V0E1,
F3, BEX4, API5, CCDC91, NRXN2, HTR3A, COLGALT2, FAM182B
